# Futibatinib_SW 1088

Organism: Homo sapiens
Source: Harmonizome dataset Tahoe Therapeutics Tahoe 100M Perturbation Atlas
Set type: drug perturbation
Association: gene-drug perturbation associations by differential expression of gene following drug perturbation
Measurement: gene expression by RNA-seq

Futibatinib perturbation in SW 1088 cell line (Tahoe Therapeutics)

Increased expression (100):
- TGFBI (transforming growth factor beta induced)
- IL6 (interleukin 6)
- FTH1 (ferritin heavy chain 1)
- COL5A1 (collagen type V alpha 1 chain)
- HLA-B (major histocompatibility complex, class I, B)
- CDH13 (cadherin 13)
- HLA-A (major histocompatibility complex, class I, A)
- COL6A1 (collagen type VI alpha 1 chain)
- EGFR (epidermal growth factor receptor)
- LRRFIP1 (LRR binding FLII interacting protein 1)
- POTEF (POTE ankyrin domain family member F)
- SLC6A8 (solute carrier family 6 member 8)
- COL6A2 (collagen type VI alpha 2 chain)
- PTGES2 (prostaglandin E synthase 2)
- SDC4 (syndecan 4)
- TPM3 (tropomyosin 3)
- IMMP2L (inner mitochondrial membrane peptidase subunit 2)
- FSCN1 (fascin actin-bundling protein 1)
- RABGEF1 (RAB guanine nucleotide exchange factor 1)
- SEC24D (SEC24 homolog D, COPII component)
- SEMA3A (semaphorin 3A)
- TMEM158 (transmembrane protein 158)
- RPL28 (ribosomal protein L28)
- C1D (C1D nuclear receptor corepressor)
- NCOR2 (nuclear receptor corepressor 2)
- SND1 (staphylococcal nuclease and tudor domain containing 1)
- AKAP12 (A-kinase anchoring protein 12)
- INTS6 (integrator complex subunit 6)
- LAMB3 (laminin subunit beta 3)
- L1CAM (L1 cell adhesion molecule)
- TAPBP (TAP binding protein)
- MAP4 (microtubule associated protein 4)
- AUTS2 (activator of transcription and developmental regulator AUTS2)
- SYNJ2 (synaptojanin 2)
- MYADM (myeloid associated differentiation marker)
- OGDH (oxoglutarate dehydrogenase)
- INHBA (inhibin subunit beta A)
- ERC1 (ELKS/RAB6-interacting/CAST family member 1)
- HLA-C (major histocompatibility complex, class I, C)
- UBE3C (ubiquitin protein ligase E3C)
- HILPDA (hypoxia inducible lipid droplet associated)
- MYLK (myosin light chain kinase)
- PDXDC1 (pyridoxal dependent decarboxylase domain containing 1)
- FLNA (filamin A)
- AGO3 (argonaute RISC catalytic component 3)
- ENO2 (enolase 2)
- RAB2A (RAB2A, member RAS oncogene family)
- TIMP2 (TIMP metallopeptidase inhibitor 2)
- MSN (moesin)
- COL7A1 (collagen type VII alpha 1 chain)
- ALK (ALK receptor tyrosine kinase)
- AFF3 (ALF transcription elongation factor 3)
- STAG2 (STAG2 cohesin complex component)
- STXBP1 (syntaxin binding protein 1)
- HDLBP (high density lipoprotein binding protein)
- IL1RAP (interleukin 1 receptor accessory protein)
- PLEC (plectin)
- UBAP2 (ubiquitin associated protein 2)
- AKAP9 (A-kinase anchoring protein 9)
- LARGE1 (LARGE xylosyl- and glucuronyltransferase 1)
- MAGT1 (magnesium transporter 1)
- NECTIN3 (nectin cell adhesion molecule 3)
- PPIB (peptidylprolyl isomerase B)
- TBCA (tubulin folding cofactor A)
- ACLY (ATP citrate lyase)
- SEC61A1 (SEC61 translocon subunit alpha 1)
- GTF2IRD1 (GTF2I repeat domain containing 1)
- SEPTIN9 (septin 9)
- FAM219A (family with sequence similarity 219 member A)
- LAMB1 (laminin subunit beta 1)
- CLIP2 (CAP-Gly domain containing linker protein 2)
- MORF4L2 (mortality factor 4 like 2)
- RTN3 (reticulon 3)
- DHRSX (dehydrogenase/reductase X-linked)
- TMBIM6 (transmembrane BAX inhibitor motif containing 6)
- MTREX (Mtr4 exosome RNA helicase)
- HERPUD2 (HERPUD family member 2)
- BACE2 (beta-secretase 2)
- EIF1 (eukaryotic translation initiation factor 1)
- HSPA9 (heat shock protein family A (Hsp70) member 9)
- WARS1 (tryptophanyl-tRNA synthetase 1)
- ANXA6 (annexin A6)
- PMM2 (phosphomannomutase 2)
- SHISA5 (shisa family member 5)
- FNIP1 (folliculin interacting protein 1)
- PFKFB4 (6-phosphofructo-2-kinase/fructose-2,6-biphosphatase 4)
- COL4A1 (collagen type IV alpha 1 chain)
- ARFGAP3 (ARF GTPase activating protein 3)
- ABL1 (ABL proto-oncogene 1, non-receptor tyrosine kinase)
- CACNA1C (calcium voltage-gated channel subunit alpha1 C)
- PLP2 (proteolipid protein 2)
- CDC73 (cell division cycle 73)
- AVL9 (AVL9 cell migration associated)
- COG6 (component of oligomeric golgi complex 6)
- GFPT1 (glutamine--fructose-6-phosphate transaminase 1)
- IBTK (inhibitor of Bruton tyrosine kinase)
- SRRM2 (serine/arginine repetitive matrix 2)
- ITM2B (integral membrane protein 2B)
- ATM (ATM serine/threonine kinase)
- BSG (basigin (Ok blood group))

Decreased expression (100):
- COL6A3 (collagen type VI alpha 3 chain)
- GAPDH (glyceraldehyde-3-phosphate dehydrogenase)
- COL1A1 (collagen type I alpha 1 chain)
- ENO1 (enolase 1)
- MT2A (metallothionein 2A)
- CYP1B1 (cytochrome P450 family 1 subfamily B member 1)
- EXT1 (exostosin glycosyltransferase 1)
- ERRFI1 (ERBB receptor feedback inhibitor 1)
- FAM13A (family with sequence similarity 13 member A)
- ARRDC3 (arrestin domain containing 3)
- NAMPT (nicotinamide phosphoribosyltransferase)
- SERPINE1 (serpin family E member 1)
- PSD3 (pleckstrin and Sec7 domain containing 3)
- TFPI (tissue factor pathway inhibitor)
- HIF1A (hypoxia inducible factor 1 subunit alpha)
- COL1A2 (collagen type I alpha 2 chain)
- PLOD2 (procollagen-lysine,2-oxoglutarate 5-dioxygenase 2)
- MEF2A (myocyte enhancer factor 2A)
- CALD1 (caldesmon 1)
- H3-3B (H3.3 histone B)
- ITGB1 (integrin subunit beta 1)
- BNIP3L (BCL2 interacting protein 3 like)
- CALU (calumenin)
- CDK6 (cyclin dependent kinase 6)
- SEPTIN7 (septin 7)
- ANXA2 (annexin A2)
- KMT2E (lysine methyltransferase 2E (inactive))
- CAV1 (caveolin 1)
- GBE1 (1,4-alpha-glucan branching enzyme 1)
- TRA2A (transformer 2 alpha homolog)
- ADM (adrenomedullin)
- SCD (stearoyl-CoA desaturase)
- GLIS3 (GLIS family zinc finger 3)
- PGK1 (phosphoglycerate kinase 1)
- CALM2 (calmodulin 2)
- AHNAK (AHNAK nucleoprotein)
- PHLDA1 (pleckstrin homology like domain family A member 1)
- MED13L (mediator complex subunit 13L)
- ERC2 (ELKS/RAB6-interacting/CAST family member 2)
- FTL (ferritin light chain)
- NDRG1 (N-myc downstream regulated 1)
- HIPK2 (homeodomain interacting protein kinase 2)
- TPM4 (tropomyosin 4)
- CADM1 (cell adhesion molecule 1)
- PDE10A (phosphodiesterase 10A)
- EFNA5 (ephrin A5)
- TBC1D23 (TBC1 domain family member 23)
- FN1 (fibronectin 1)
- MBD5 (methyl-CpG binding domain protein 5)
- ITGA2 (integrin subunit alpha 2)
- ASPH (aspartate beta-hydroxylase)
- PTK2 (protein tyrosine kinase 2)
- RLF (RLF zinc finger)
- PRRC2C (proline rich coiled-coil 2C)
- MAP4K4 (mitogen-activated protein kinase kinase kinase kinase 4)
- VIM (vimentin)
- TXNRD1 (thioredoxin reductase 1)
- WDR26 (WD repeat domain 26)
- UBR5 (ubiquitin protein ligase E3 component n-recognin 5)
- LOX (lysyl oxidase)
- HSP90AB1 (heat shock protein 90 alpha family class B member 1)
- ANKRD17 (ankyrin repeat domain 17)
- TPI1 (triosephosphate isomerase 1)
- KAZN (kazrin, periplakin interacting protein)
- RTN4 (reticulon 4)
- CD44 (CD44 molecule (IN blood group))
- ADNP (activity dependent neuroprotector homeobox)
- HSPA5 (heat shock protein family A (Hsp70) member 5)
- CD99 (CD99 molecule (Xg blood group))
- BRWD3 (bromodomain and WD repeat domain containing 3)
- SPTBN1 (spectrin beta, non-erythrocytic 1)
- UBA6 (ubiquitin like modifier activating enzyme 6)
- PIAS1 (protein inhibitor of activated STAT 1)
- CANX (calnexin)
- GNAS (GNAS complex locus)
- LDHA (lactate dehydrogenase A)
- ZBTB20 (zinc finger and BTB domain containing 20)
- TXNIP (thioredoxin interacting protein)
- YWHAB (tyrosine 3-monooxygenase/tryptophan 5-monooxygenase activation protein beta)
- DDIT4 (DNA damage inducible transcript 4)
- GPBP1 (GC-rich promoter binding protein 1)
- PDE4D (phosphodiesterase 4D)
- ARPC2 (actin related protein 2/3 complex subunit 2)
- CTTNBP2NL (CTTNBP2 N-terminal like)
- SEC23A (SEC23 homolog A, COPII component)
- STC2 (stanniocalcin 2)
- CCT6A (chaperonin containing TCP1 subunit 6A)
- OGA (O-GlcNAcase)
- KDM3A (lysine demethylase 3A)
- EMP1 (epithelial membrane protein 1)
- GPCPD1 (glycerophosphocholine phosphodiesterase 1)
- PAG1 (phosphoprotein membrane anchor with glycosphingolipid microdomains 1)
- TNRC6A (trinucleotide repeat containing adaptor 6A)
- MICAL2 (microtubule associated monooxygenase, calponin and LIM domain containing 2)
- GOLGA4 (golgin A4)
- RPL4 (ribosomal protein L4)
- ARF4 (ARF GTPase 4)
- HIP1 (huntingtin interacting protein 1)
- ASCC3 (activating signal cointegrator 1 complex subunit 3)
- ANKRD28 (ankyrin repeat domain 28)
